# CPC006 RMUGS 6H-pimozide-10.0

Organism: Homo sapiens
Source: Enrichr library LINCS L1000 Chem Pert
Set type: genes differentially expressed after treatment with a drug or compound
Resource: https://clue.io/

Up-regulated or higher (61):
- AAK1 (AP2 associated kinase 1)
- AASS (aminoadipate-semialdehyde synthase)
- ABI2 (abl interactor 2)
- ADH5 (alcohol dehydrogenase 5 (class III), chi polypeptide)
- ADRA1A (adrenoceptor alpha 1A)
- APMAP (adipocyte plasma membrane associated protein)
- ARHGAP28 (Rho GTPase activating protein 28)
- ASRGL1 (asparaginase and isoaspartyl peptidase 1)
- ATP2B2 (ATPase plasma membrane Ca2+ transporting 2)
- BATF (basic leucine zipper ATF-like transcription factor)
- BBS4 (Bardet-Biedl syndrome 4)
- BNIP3 (BCL2 interacting protein 3)
- C2CD5 (C2 calcium dependent domain containing 5)
- CASP1 (caspase 1)
- CBFA2T2 (CBFA2/RUNX1 partner transcriptional co-repressor 2)
- CCDC91 (coiled-coil domain containing 91)
- CD164 (CD164 molecule)
- CDH3 (cadherin 3)
- CHRDL1 (chordin like 1)
- CNOT3 (CCR4-NOT transcription complex subunit 3)
- CREB1 (cAMP responsive element binding protein 1)
- DCUN1D4 (defective in cullin neddylation 1 domain containing 4)
- DLEC1 (DLEC1 cilia and flagella associated protein)
- DNTTIP2 (deoxynucleotidyltransferase terminal interacting protein 2)
- DSG2 (desmoglein 2)
- DYRK1B (dual specificity tyrosine phosphorylation regulated kinase 1B)
- EIF4B (eukaryotic translation initiation factor 4B)
- EP400 (E1A binding protein p400)
- FERMT2 (FERM domain containing kindlin 2)
- GMFB (glia maturation factor beta)
- HLTF (helicase like transcription factor)
- HMOX2 (heme oxygenase 2)
- HUS1 (HUS1 checkpoint clamp component)
- IL16 (interleukin 16)
- INPP5B (inositol polyphosphate-5-phosphatase B)
- ITGA2B (integrin subunit alpha 2b)
- KCNA2 (potassium voltage-gated channel subfamily A member 2)
- KRT5 (keratin 5)
- LAMA2 (laminin subunit alpha 2)
- LAMB4 (laminin subunit beta 4)
- LIMCH1 (LIM and calponin homology domains 1)
- NAXD (NAD(P)HX dehydratase)
- NPAS2 (neuronal PAS domain protein 2)
- NPBWR2 (neuropeptides B and W receptor 2)
- NRSN2 (neurensin 2)
- NRTN (neurturin)
- NSG2 (neuronal vesicle trafficking associated 2)
- OPRM1 (opioid receptor mu 1)
- PMP22 (peripheral myelin protein 22)
- PPP1CA (protein phosphatase 1 catalytic subunit alpha)
- RARB (retinoic acid receptor beta)
- SLC26A1 (solute carrier family 26 member 1)
- STX1A (syntaxin 1A)
- TAF6 (TATA-box binding protein associated factor 6)
- TERF1 (telomeric repeat binding factor 1)
- TMT1A (thiol methyltransferase 1A)
- TRIM13 (tripartite motif containing 13)
- WDR7 (WD repeat domain 7)
- ZWINT (ZW10 interacting kinetochore protein)
- ZXDB (zinc finger X-linked duplicated B)
- ZXDC (ZXD family zinc finger C)

Down-regulated or lower (28):
- ATXN7L1 (ataxin 7 like 1)
- ADCY2 (adenylate cyclase 2)
- BCL2 (BCL2 apoptosis regulator)
- CPA2 (carboxypeptidase A2)
- PAGR1 (PAXIP1 associated glutamate rich protein 1)
- GINS3 (GINS complex subunit 3)
- DVL3 (dishevelled segment polarity protein 3)
- RAB11FIP2 (RAB11 family interacting protein 2)
- CD80 (CD80 molecule)
- BBX (BBX high mobility group box domain containing)
- PTGS1 (prostaglandin-endoperoxide synthase 1)
- CCKBR (cholecystokinin B receptor)
- DPYD (dihydropyrimidine dehydrogenase)
- CAPN1 (calpain 1)
- HHEX (hematopoietically expressed homeobox)
- ASF1B (anti-silencing function 1B histone chaperone)
- ACTG1 (actin gamma 1)
- DNAH3 (dynein axonemal heavy chain 3)
- ST7 (suppression of tumorigenicity 7)
- GABRR2 (gamma-aminobutyric acid type A receptor subunit rho2)
- PRR5 (proline rich 5)
- SNHG20 (small nucleolar RNA host gene 20)
- CLDN18 (claudin 18)
- ATP6V0E1 (ATPase H+ transporting V0 subunit e1)
- COX7C (cytochrome c oxidase subunit 7C)
- CGREF1 (cell growth regulator with EF-hand domain 1)
- NPRL3 (NPR3 like, GATOR1 complex subunit)
- DENR (density regulated re-initiation and release factor)
